Set: GSE246335_1_v_5_tp53_human
Species: Homo sapiens
Database: Harmonizome dataset RummaGEO Gene Perturbation Signatures
Description: molm13 tp53+/+ co incubated anti cd33 car cell replicate na line human aml tp53 wt therapy vs molm13 tp53 / co incubated anti cd33 car cell replicate na line human aml ko therapy (RummaGEO, )
Study: GSE246335
Link: https://rummageo.com/term-search?q=GSE246335
Set type: gene perturbation
Association: gene-gene perturbation associations by differential expression of genes across RNA-seq samples from NCBI GEO
Measurement: gene expression by RNA-seq

Increased expression (75):
ANKRD36C, ASNS, BRD10, CDK17, CDK2, CEP20, CNN2, COL9A2, COLGALT2, COMMD3-BMI1, CRNKL1, CTPS2, DDIT3, DHX40, DIAPH3, DNAH1, DOCK2, ENO2, FUT4, GLI4, GPBP1, GRAMD1B, HLA-E, HS6ST1, IRF2BP2,
ISCA1, KCTD15, LRP12, MAMDC4, MEAF6, MICA, MNAT1, OCLN, PARP2, PLCE1, PMFBP1, PPAN-P2RY11, QPRT, RBM4B, RDH11, RFNG, SCD, SERINC5, SGMS1, SMURF1, SOCS4, SPAG6, SPC24, SRF, SURF6,
TMEM208, TMEM41B, TMEM67, TSPAN32, TWF1, UNC5C, WDR76, XPOT, YTHDC1, ZDHHC16, ZIM3, ZNF180, ZNF181, ZNF26, ZNF286A, ZNF3, ZNF322, ZNF517, ZNF619, ZNF655, ZNF699, ZNF789, ZNF799, ZNF865, ZNF875

Decreased expression (40):
ABCA5, ACAA2, C2CD3, CADM1, CCDC127, CD74, DGKQ, DSTYK, EWSR1, GALP, GAR1, HECTD3, HLA-DRB3, IDUA, ISG20, KIFBP, LANCL2, LYRM2, LYZ, MTCH2, NGDN, ODF2L, PLA2G4C, PRDM2, SIGLEC14,
SLC25A17, SLC4A11, SPRTN, SRPK2, STX11, SUOX, TARBP2, THAP1, TOMM34, TP53, WBP1, ZNF185, ZNF496, ZNF641, ZSCAN25
